# Cabozantinib (S-malate)_LoVo

Organism: Homo sapiens
Source: Harmonizome dataset Tahoe Therapeutics Tahoe 100M Perturbation Atlas
Set type: drug perturbation
Association: gene-drug perturbation associations by differential expression of gene following drug perturbation
Measurement: gene expression by RNA-seq

Cabozantinib (S-malate) perturbation in LoVo cell line (Tahoe Therapeutics)

Increased expression (100):
RPS6, PDE4D, SRRM2, BACE2, LGR5, CCSER1, PRELID2, PTPN13, KTN1, ITGA2, PTPRR, RAD51B, RPL21, GCNT3, FAT1, IMMP2L, HNRNPA1, MGAT5, EEF1A1, RNF145, EGFR, RPL3, SORL1, RPS19, GFPT1,
SPON1, ETV6, RPL23, EIF4B, PCBP2, NOS1AP, VPS13C, HLA-B, EIF1, FOXO1, RPL28, TNRC18, ATXN1, UTRN, SYNE2, PABPC1, MAP7, CEACAM5, RPL13A, MPRIP, RPS20, RPS12, EEF2, EEF1G, N4BP2L2,
RPL4, KIF16B, P4HB, VEGFA, LPP, ANP32B, PHLDA1, ATP8A1, MAP3K5, NCOR2, FOXP1, NEBL, MDM2, MYH9, ACTG1, IL1RAPL1, FAM13A, RPS27, LOC105378220, NACA, DAPK1, LUC7L3, IRS2, ANK3, AFF1,
CCPG1, RFX3, PPFIBP1, AKAP9, UST, CFTR, ARHGEF12, ITGB4, BRD2, HIVEP2, PDIA3, HLA-A, GPCPD1, NFAT5, NEDD4L, CEMIP2, DST, RPL8, KMT2D, RPL37, SMAD3, RPS8, RPL37A, KIZ, GOLGB1

Decreased expression (100):
- HSPA5 (heat shock protein family A (Hsp70) member 5)
- ANXA2 (annexin A2)
- GPRC5A (G protein-coupled receptor class C group 5 member A)
- MYOF (myoferlin)
- EZR (ezrin)
- FLNB (filamin B)
- SLCO1B3 (solute carrier organic anion transporter family member 1B3)
- TXNRD1 (thioredoxin reductase 1)
- MSI2 (musashi RNA binding protein 2)
- TPT1 (tumor protein, translationally-controlled 1)
- RPLP1 (ribosomal protein lateral stalk subunit P1)
- TMSB10 (thymosin beta 10)
- LAMB3 (laminin subunit beta 3)
- ARL6IP1 (ARL6 interacting reticulophagy regulator 1)
- PKM (pyruvate kinase M1/2)
- ACTN4 (actinin alpha 4)
- RPS24 (ribosomal protein S24)
- TAF1D (TATA-box binding protein associated factor, RNA polymerase I subunit D)
- EREG (epiregulin)
- VCL (vinculin)
- ARIH1 (ariadne RBR E3 ubiquitin protein ligase 1)
- TC2N (tandem C2 domains, nuclear)
- GMDS (GDP-mannose 4,6-dehydratase)
- NAP1L1 (nucleosome assembly protein 1 like 1)
- RHPN2 (rhophilin Rho GTPase binding protein 2)
- HNRNPH1 (heterogeneous nuclear ribonucleoprotein H1)
- SERPINB5 (serpin family B member 5)
- LAMA4 (laminin subunit alpha 4)
- S100A10 (S100 calcium binding protein A10)
- PPP3CA (protein phosphatase 3 catalytic subunit alpha)
- OXSR1 (oxidative stress responsive kinase 1)
- RPLP0 (ribosomal protein lateral stalk subunit P0)
- EPCAM (epithelial cell adhesion molecule)
- IARS1 (isoleucyl-tRNA synthetase 1)
- SLCO1B3-SLCO1B7 (SLCO1B3-SLCO1B7 readthrough)
- VDAC1 (voltage dependent anion channel 1)
- RRBP1 (ribosome binding protein 1)
- GAPDH (glyceraldehyde-3-phosphate dehydrogenase)
- LRRFIP1 (LRR binding FLII interacting protein 1)
- AP3B1 (adaptor related protein complex 3 subunit beta 1)
- EMP1 (epithelial membrane protein 1)
- DSG3 (desmoglein 3)
- IER3 (immediate early response 3)
- CLOCK (clock circadian regulator)
- PTMA (prothymosin alpha)
- DDX5 (DEAD-box helicase 5)
- PHLDB2 (pleckstrin homology like domain family B member 2)
- YWHAZ (tyrosine 3-monooxygenase/tryptophan 5-monooxygenase activation protein zeta)
- SEMA4B (semaphorin 4B)
- SPAG9 (sperm associated antigen 9)
- TAX1BP1 (Tax1 binding protein 1)
- MARCHF6 (membrane associated ring-CH-type finger 6)
- DNAJA1 (DnaJ heat shock protein family (Hsp40) member A1)
- C6orf132 (chromosome 6 open reading frame 132)
- PPARG (peroxisome proliferator activated receptor gamma)
- FERMT1 (FERM domain containing kindlin 1)
- NT5C2 (5'-nucleotidase, cytosolic II)
- IFRD1 (interferon related developmental regulator 1)
- LMNA (lamin A/C)
- SCD (stearoyl-CoA desaturase)
- KDM3A (lysine demethylase 3A)
- CCND1 (cyclin D1)
- ZC3HAV1 (zinc finger CCCH-type containing, antiviral 1)
- F3 (coagulation factor III, tissue factor)
- KRT19 (keratin 19)
- P3H2 (prolyl 3-hydroxylase 2)
- ANKHD1 (ankyrin repeat and KH domain containing 1)
- PRSS3 (serine protease 3)
- MATR3 (matrin 3)
- AHNAK (AHNAK nucleoprotein)
- PCDHB16 (protocadherin beta 16)
- MTDH (metadherin)
- MORF4L2 (mortality factor 4 like 2)
- YWHAE (tyrosine 3-monooxygenase/tryptophan 5-monooxygenase activation protein epsilon)
- ARF1 (ARF GTPase 1)
- MKI67 (marker of proliferation Ki-67)
- CCNI (cyclin I)
- RIGI (RNA sensor RIG-I)
- LHFPL2 (LHFPL tetraspan subfamily member 2)
- SEC31A (SEC31 homolog A, COPII component)
- SERPINB1 (serpin family B member 1)
- SERINC5 (serine incorporator 5)
- GDF15 (growth differentiation factor 15)
- KRT8 (keratin 8)
- PTPRK (protein tyrosine phosphatase receptor type K)
- IFIH1 (interferon induced with helicase C domain 1)
- AHCYL2 (adenosylhomocysteinase like 2)
- SLMAP (sarcolemma associated protein)
- COPS2 (COP9 signalosome subunit 2)
- MYO5B (myosin VB)
- CALU (calumenin)
- RPL6 (ribosomal protein L6)
- CALM2 (calmodulin 2)
- RTN4 (reticulon 4)
- NPR2 (natriuretic peptide receptor 2)
- EIF4G3 (eukaryotic translation initiation factor 4 gamma 3)
- GNB1 (G protein subunit beta 1)
- EPB41L1 (erythrocyte membrane protein band 4.1 like 1)
- SKP1 (S-phase kinase associated protein 1)
- HEPH (hephaestin)
